Organism: Homo sapiens
Source: Enrichr library RNAseq Automatic GEO Signatures Human
Set type: genes differentially expressed between conditions of a GEO RNA-seq study

Up-regulated or higher (250):
FAM107B, MYB, NUCB2, ADA, SYVN1, HTR1F, NPTX2, MFAP4, GGT7, CTSG, BBS4, APLP2, SH3BP4, MAP7, ZNF711, GAMT, DENND1C, ANKRD27, SFT2D1, CNR2, PFAS, CTB-133G6.1, AK5, CNOT12, SOCS2,
DTX4, MCM8, TRMT6, XYLT1, PRSS57, ZNF853, ZNF704, FGFBP2, CFAP97, ZNF300, IL2RB, HBG1, HS6ST1, RP11-343C2.9, RALGAPA2, ZMAT1, NYNRIN, OBSL1, WDR35, CALR, VWA8, AVP, PDIA4, FBLN1, TRO,
GRAMD4, ABLIM1, UBLCP1, PLXNB1, HES6, PODXL2, RUSF1, CPXM1, PTPRCAP, EMID1, PHC1, C5orf63, SLC17A9, HYOU1, MYBBP1A, HIF1AN, EPDR1, TPSB2, PLAC8, CHST13, ATP1A3, SMIM10, CDC42BPG, FOXP4, WDR3,
PTPN13, CFAP119, TMEM216, SAMD10, MFGE8, MEX3B, NEGR1, RINL, RPL22L1, UTP14A, MAGED1, DDX60, CD37, EXOSC4, IGFBP7, TERT, H6PD, NOG, HSH2D, KLF12, DDX27, CXCR4, CSPG4, RMND5B, TPSAB1,
SEMA3C, GYPE, CAPG, FBXL6, SERPINB2, CD244, TRBC2, HOOK1, EBNA1BP2, PRTN3, HAL, STAMBP, MCM3AP, CERCAM, AC002310.11, HLF, TSPAN2, IGSF8, TRANK1, NME4, LRATD2, HSPA5, RHOBTB1, P4HB, ACSM3,
OBSCN, RNASE3, ACY1, REC8, NT5DC2, AVL9, SNAP25, TSC22D1, VAT1, CUTA, DERL3, TSPOAP1, NSUN5P1, CARMIL2, IGLL1, MYADM, MAP1A, CLSTN3, MPST, CLUHP3, ARHGEF40, B3GNT7, PROB1, DUSP4, MYCN,
CCDC136, USP20, CA8, MAGED2, HDDC2, GSE1, ZNRF1, UBXN2B, SEMA4C, SERPINB10, TATDN1, RAB24, PHGDH, FAM117A, ALDH5A1, NAP1L3, SLC35H1, HDHD2, GPAA1, PPP1R26, ABHD14B, SYTL1, STMN3, PRKAR1B, ASNS,
SMARCA1, LIMD2, VPREB1, SYTL2, ABTB3, DBN1, UGGT2, TRAF3IP3, ANKS6, ZNF558, MS4A3, NFATC4, GIMAP6, GNA15, CFAP298, MYC, TRGC2, RNF144A, GTF3A, STEAP3, GPC2, CHRDL1, P2RY2, FLI1, CCDC88B,
RFX8, GRIK5, RTKN2, SLC1A4, MMP2, MAP4K1, SLFN11, MAP4K2, OAS3, ZBTB16, MAP9, KHDRBS3, RIMBP3B, USP11, TMIGD2, CAT, IKZF1, APEH, PRDM11, IFT122, CD96, SEPTIN1, GHDC, SMYD2, NEU3,
GAPT, NAT14, NUDT11, MBNL3, SETD6, GPATCH4, NT5C, NSMF, DST, BCL2, TOX, KLHL13, C1QTNF4, TDRD7, SPINK2, CCDC3, OCIAD2, IPO4, MLLT6, METTL17, ASB1, TKFC, GLUL, TOP1MT, GTF2IRD1P1

Down-regulated or lower (250):
ZNF816-ZNF321P, HLA-DMB, PTK2, TGFB1, NBEAL2, KCNK9, GAS2L1, ADAM10, PXN, EVI2A, PRKAA1, ADISSP, LYST, ELK3, SGSH, FMNL2, KCNJ5-AS1, CPNE2, TLR1, PSTPIP1, MGAM, DYNLT5, ZSWIM6, TMEM273, CSRP2,
RASSF4, TIFAB, CTD-3187F8.15, GSN, CORO2B, FHOD1, DAPP1, SERPINB9, IRF8, CD300A, PTPN1, P2RY13, PADI4, RP11-497H16.7, RIPOR1, MEF2A, TLR2, RAB11FIP5, DNAJC13, FOLR2, MPZL3, CSF3R, CEACAM1, VIPR1, RBM47,
GJA9, ZFYVE16, FMNL3, CD200, RP11-146B14.1, TFEC, SLITRK4, RAB31, LRP5, RCBTB2, AKAP13, PTPRJ, USP15, CD34, STK32B, TMTC2, APAF1, NABP1, GATM, FGD5, CD1C, SH2D3C, NIBAN2, CYP2S1, TMSB4X,
CAPN2, TNFAIP2, AL365273.1, SH3RF3, HDAC9, PHYKPL, DOCK4, GASK1B, NFKBID, DOK3, JDP2, FCN1, ZNF467, CHCHD7, RGL1, FCGR2B, CLEC5A, RHBDF2, BCAR3, PLXNA2, ASPH, DYSF, TM4SF1, CDC50A, PTP4A3,
TLR10, BIN1, PLCB3, SCN1B, DAB2, MYOF, PIK3C2B, C12orf75, FERMT3, LCN6, WDFY3, BCL3, TLR6, FLT4, PLXNB2, ITPRIPL2, DPYSL2, TNFRSF10D, TP53I11, GDF15, MEGF9, DCHS1, LSP1, EFNA1, DEPP1,
RP11-974F13.5, FCGR2C, DPYD, C2CD2L, KCTD12, STYXL2, JAG1, NKG7, TRIM8, MGAT4A, STARD13, RAPGEF3, GPX1, TPST2, DYNLT2, MEF2C, ATP6V0A1, IRF4, DAPK1, MARCKS, CSF1R, CEACAM6, THEMIS2, TSPAN14, OTULINL,
DOK1, ANPEP, ACE, P2RY14, FGD4, CCL22, ADAM9, GRN, MILR1, GNPDA1, FHDC1, MAPK11, KLRG1, CTSB, CDH5, SCARF1, MYO1E, PDE4B, PRKCA, ZCCHC24, AMOTL2, M1AP, IL10RA, KLF10, PTGER3,
ERG, LGMN, SYNE3, STARD8, CALML4, MMP25, CD1E, TMEM121B, SIGLEC9, MRC1, ME1, CARD17P, KANK2, TESC, AC255361.1, NAV1, FAM168A, SNAI1, LOXL3, SP100, LCN10, PAK1, TNFRSF1B, DENND3, HEG1,
CTD-2545M3.6, ARHGAP23, CHD7, LRRK2, LPAR6, GAB3, CX3CR1, SORT1, RP11-848G14.5, CYBB, PCDH12, UBTD1, POU2F2, IPCEF1, LAYN, PSAP, CD36, FCER1G, RGS18, SCPEP1, EPS8, MLKL, FBXL5, NLRC5, AP000769.1,
OGFRL1, JCAD, MDM2, GPR84, RASL10A, GPR171, FSCN1, HIVEP3, KIAA1217, FGD6, LY6H, IL6R, GAS6, STAB1, NPC1, IL13RA1, ZNF710, NEDD9, NRP1, SIGLEC20P, TAFA2, EHD4, ALS2CL, RB1, SH3BP2

Gene list: Erg Cord Recapitulates Leukemias GSE53665 1
Study: GSE53665
